Organism: Homo sapiens
Source: BioGRID ORCS
Library: Avana (CRISPRn, knockout, Cas9)
Format: Pool, negative selection
Genes scored: 17670
Analysis: CERES
Hit criterion: Score.2 (FDR) < 0.05
Study: Meyers RM (2017), PMID 29083409

Hits (2083):
WEE1, TBC1D3C, RAN, POLR2L, CDCA8, YARS1, GINS2, SS18L2, EIF2S1, BUB3, SNRPD1, CHAF1B, PSMA1, AIRIM, CDC123, ESPL1, SNRPF, RRM2, SARS1, CDK1, SNRNP200, RRM1, MAK16, RPL12, ZMAT2,
YRDC, POLR1C, PSMA6, RPS20, LUC7L3, PSMA3, PSMB3, PSMD14, KIF11, FARSB, RPS11, RPL4, EEF2, PUF60, COPB1, WDR43, DONSON, RNGTT, RCC1, POLR3A, TBC1D3H, LSM2, PRPF19, BUD31, DHDDS,
RBM22, PAFAH1B1, RPL11, HAUS1, RPL9, RPS29, RNPC3, MTBP, MED11, OSGEP, SF3B5, SF1, CDC45, ETF1, GPN1, DPAGT1, NIP7, SNRPB, EIF3CL, RPL37, PRPF38B, MED8, POLR3K, PSMB5, EIF3I,
RPL27, SRSF7, PSMA5, PSMD7, HNRNPK, ANKLE2, THAP1, CDC20, UTP4, SPC24, POLR2J, NCBP2, TXNL4A, KPNB1, RABGGTB, TRAPPC3, LRR1, EXOSC8, RACK1, INTS11, RPL8, SF3B3, PHF5A, UTP15, PRELID1,
CKAP5, TRMT112, CPSF4, PDRG1, MMS22L, CAPZB, MCM5, VPS25, PCBP2, POLR3H, ACTL6A, MASTL, LTO1, CCT3, MED30, NELFB, DYNLRB1, SBDS, CIAO3, TUBGCP2, RUVBL1, RFC2, DDB1, RPS15A, RPL18,
CCT4, WDR82, PSMB4, POP5, ATP6V0C, CLNS1A, RPAIN, POLR2I, SRBD1, VPS13D, POLR2E, RUVBL2, SFPQ, CDC27, POLR2A, SYS1, WDR18, DDX56, CDC16, DBR1, RPP21, RPL5, RPL24, CDC7, XRCC6,
NEDD8, VCP, POLD3, SOD1, KARS1, PSMA2, DMAP1, TRRAP, CDT1, NUP43, PRPF8, RFC3, DDX55, GTPBP4, ALG11, RPA1, SAE1, URB1, SF3A1, DNAJC17, GEMIN5, PSMB6, RPL23, SMU1, ATP6V1A,
XAB2, RABGGTA, MTOR, COPS6, DHX37, TIMM10, FAU, SF3B4, SRSF2, CENPW, SNRPE, PSMD13, ELP5, AURKB, POLE2, DHX8, EIF3M, NCAPG, NUDT21, CLTC, RPS9, PPWD1, AARS1, SPOUT1, EIF3A,
DUT, PCNA, RPLP2, BUD23, INTS9, RPS19, EIF1AD, PLK1, LSM7, SDE2, GPN2, COPB2, ARL2, TNPO3, DNAJC9, SNW1, RPS28, RRP12, KIF18A, POLR2B, MARS1, RPS24, NAA50, RPS6, TINF2,
CDC23, CWC22, SNRNP27, HAUS5, SUPT6H, SNRPD2, ATP6V1B2, SRSF11, ALG2, AFG2B, SAP30BP, DDX49, NEDD1, COPG1, GTF2B, SEC13, WDR77, TOP2A, KTI12, PELP1, HEATR1, PFDN2, GINS1, NOP58, CCND1,
PSMC6, SNAPC1, TRNT1, LYRM4, BRIX1, GUK1, SRSF3, NOP10, SMG1, ATP2A2, CRCP, RPS13, KIF23, PDCD2, HARS1, TSR1, RPS16, RPL32, CARS1, TMED7, DTL, RPL14, CDC5L, UBE2N, GSPT1,
MCM7, PRPF31, PAK1IP1, XRN2, RPA2, CNOT3, ATP6V1F, RSL24D1, CIAO1, EIF4A1, U2AF1, PRC1, TBCB, NOL9, CDAN1, ANAPC11, PCF11, NARS1, EIF5, COPS5, PPP4C, ECD, CPSF1, TARS1, RPS8,
PSMD6, SF3A2, INTS1, XPO1, ERH, HSPA9, SNAPC5, SMC3, ELP3, DYNC1I2, GRPEL1, DYNC1H1, SEC61A1, RAD9A, RAD21, TIMELESS, ANAPC2, PPP1R8, DAD1, CENPN, ISCU, RACGAP1, YJU2, POLR2D, SNRNP25,
TAF1C, HYOU1, SRP54, RSL1D1, LSM8, TAF6, RAE1, RPAP1, NOP56, RBM39, ATP6V0B, DDX54, METTL16, RPL10A, COPA, NDC80, UBA2, DTYMK, SSRP1, HDAC3, TCP1, RBM8A, TTC27, PSMA7, MCM2,
SMC2, DCTN6, RPL7, CHMP6, CHMP2A, NIFK, WBP11, TUBB, FCF1, PPP1R12A, SLC39A7, POLD1, SF3A3, HNRNPH1, PRPF6, SUPT5H, SNRPA1, NSF, NMD3, ZPR1, RPL27A, PRPF38A, RPL7A, PWP2, RPS25,
PSMD4, BUB1B, ORC6, RBM25, DHPS, PAXBP1, KIN, QARS1, U2AF2, PSMG4, WDR74, UTP20, PSMB2, WDR75, CDK7, NAT10, CENPK, CHERP, H2BC11, CSNK2B, CLP1, IARS1, CPSF2, TOMM22, PMF1,
SNAPC2, HIRA, PMPCA, MTREX, PRMT1, BRF2, CCNA2, RMP64, ZNHIT2, NFYC, NOL10, ELOB, INCENP, POLR2K, CTNNBL1, PMPCB, CTCF, TRIAP1, TRAPPC1, SPC25, RPLP0, RPL3, CRNKL1, IMP4, SSU72,
CDIPT, CSTF3, POLR1A, PDAP1, PTK2, CHAF1A, NUS1, DDX10, POLR2C, ECT2, INTS3, CSTF1, BORA, RPS12, UTP3, ELL, SNRPG, DHX15, NCAPD3, WARS1, ALDOA, NUP93, ACTR6, THOC7, SASS6,
SYF2, ZBTB11, SLU7, NOC3L, NOB1, NUF2, TSG101, HSPE1, CEP43, WDHD1, GARS1, UBTF, RPP40, TBCA, KIF18B, BCLAF1, IPO11, WDR1, SNRPC, ZNF830, PSMC3, RPS3A, GEMIN6, TUT1, DDX47,
EIF3E, MRGBP, UBL5, SAP18, MAD2L2, DCTN5, UPF2, ELP6, SCFD1, POLR1E, GINS4, POLR3B, EPRS1, PSMA4, RPL18A, EXOSC4, TPX2, PCBP1, PPP1R15B, RBM17, CCNH, HNRNPC, CDK9, SNRNP35, TXN,
LONP1, ZC3H18, RPP30, BYSL, RPL37A, GNB1L, POLE, PPP2R1A, GTF2E1, MIS18A, CINP, RTCB, MMS19, GTF2A2, MED17, RRS1, RPS14, CSE1L, CHEK1, IPO13, BMS1, COPS3, RPL26, GNL2, EBNA1BP2,
SF3B1, PIK3C3, RPL17, LSM3, ZMAT5, AURKA, CFAP298, POLR2G, SBNO1, EIF2B3, ILF3, BIRC5, USP36, NRBP1, TUBGCP5, RPL31, INTS4, SRRM1, EIF3D, PSMC5, GTF3A, YARS2, PPP1R2, UFD1, TICRR,
USP5, EIF3H, EXOSC6, DDOST, TUBGCP3, NDC1, RPL13, EXOSC10, PRIM1, RPS17, SMARCB1, NACA, IK, PSMG2, CHMP4B, RPL23A, DDX23, TOMM40, SNRNP70, NUP133, HNRNPM, UROD, PRMT5, FBL, KRR1,
USP7, TANGO6, RPA3, CDC37, PAM16, NRDE2, SLC7A6OS, WDR5, WDR12, MRTO4, EIF4G2, NFS1, UBE2D3, DHX33, VARS1, NLE1, ESF1, ATL2, RPS3, SNAPC3, ARCN1, UBA3, SMG6, ISY1, EIF3G,
RFC5, RAD51, TOE1, NCAPG2, BOP1, DPH3, SEH1L, SRP72, GRWD1, HMGCS1, UBE2M, VPS18, RPS18, RPS27A, YKT6, CTDP1, DDX24, RBBP8, RIOK1, FOXD4, MDN1, TARDBP, PDCD11, SNRNP40, POLR1F,
SNU13, TTI1, IPO7, PLK4, NUDC, PRELID3B, PSMC2, INTS5, CPSF3, NOP16, TONSL, PPA1, TTI2, CDK11A, TRAPPC4, NDUFS5, RGPD6, TAF10, MED4, ELP1, ERCC2, NAPA, DDX41, RPL19, RPL36,
NOC4L, RBBP4, POLR1B, PSMG1, MNAT1, NCBP1, CENPH, H3C15, GGPS1, KRI1, CMPK1, RNMT, SART1, ELP2, AFG3L2, MED6, RAD51D, LETM1, DARS1, HINFP, PREB, GAPDH, EIF5A, DCLRE1B, PPP1R10,
BRF1, NAE1, RPL6, TMEM258, PRPF4, EEF1A1, RNPS1, NVL, PLA2G10, MED18, U2SURP, DDX27, CENPA, NCAPD2, UPF1, URM1, SNIP1, NUP85, EWSR1, SURF6, USPL1, NAA15, CHD4, TUBG1, PSTK,
MCM4, SNRPD3, FDXR, RFT1, WDR3, BARD1, CUL1, CRKL, ABCE1, PABPC1, NOP2, CDCA5, PPIL4, EXOSC2, NHLRC2, MED1, RPS5, ALG14, TRAPPC11, EIF2B4, UBR4, POLR2F, MCM6, SYMPK, CDC42,
XPO5, NPLOC4, BANP, SENP6, VPS41, STX5, TOPBP1, BRD4, EFL1, RPAP2, TMA16, MFAP1, ARMC7, DDX20, SRSF1, GTF2H4, ROMO1, PGS1, EXOSC7, RTTN, CUL2, KANSL3, OR4F4, SUPV3L1, MIS18BP1,
UBE2L3, FNTB, C19orf53, POLR3F, SETD1A, TOP3A, EIF4A3, CMTR1, PSMD3, LSM4, RTF2, WDR55, UBR5, MED9, ATP6V1G1, CDC6, EIF2B2, TBCC, ACTR8, ATP1A1, NUTF2, SACM1L, VIRMA, ST20-MTHFS, METAP1,
PLRG1, RBM14, RAC1, METTL14, MPHOSPH10, BCAR1, RPF1, EIF3B, CENATAC, CLSPN, RBBP5, RPL35, TAF8, RBM19, ORC1, PRPF3, IFITM3, CEBPZ, SRP14, ARIH1, NUP205, FIP1L1, COPS4, EEF1G, GBF1,
RPN1, CCT5, CTU2, EIF6, PFDN6, ACTR1A, NUBP1, RBM28, ILF2, MSTO1, UBE2I, ACIN1, AFG2A, ZNF492, DCTN3, STIL, XRCC5, MED26, SHQ1, MRPS21, DICER1, TAF7, DNAAF10, VRK1, SMC4,
MYBL2, MRPL21, MCM3AP, PPP1R7, POLA2, CYC1, HAUS4, THOC1, CHORDC1, OIP5, TERF2, SF3B2, DSN1, DDX18, GINS3, RPF2, FARSA, LSM5, FERMT2, RARS2, RBBP6, RPS23, MARS2, SUPT16H, TAMM41,
TRAPPC8, EXOSC5, CHCHD4, FEN1, AAMP, NPAT, ZCRB1, EXOSC3, TBL3, RPN2, NDUFB4, HAUS3, FAM86B1, ANAPC4, EP400, POLD2, KRTAP4-2, PPP2R3C, HSPA5, MRPL10, INTS6, MYC, TAF5, ANAPC13, MICOS10,
THOC3, PSMD1, ANAPC5, EIF2S2, RBAK-RBAKDN, TPR, NSA2, TEX10, MRPL33, VPS51, TFIP11, CIAO2B, PELO, NCAPH2, CCT2, NUP88, PI4KA, RPS15, FMC1-LUC7L2, POLR2H, POU5F1B, EIF1, PPAN, TTC4, MCL1,
UTP11, TTK, MEPCE, NELFA, LSM6, TBCD, ZC3H8, RRN3, NAA25, MOCS3, VHL, INTS7, YBX1, TARS2, NDOR1, MRPL12, TPT1, HAUS6, PSMC1, PABPN1, MCMBP, TUBGCP4, RAD17, CCNL1, ATR,
PAF1, ZBTB35, URI1, PKMYT1, RIOK2, CHCHD1, CEP192, MRPL27, TICAM2, PCID2, EIF4E, HSPD1, SYNCRIP, GEMIN4, TUBE1, NOTCH2NLA, CTR9, GGTLC2, MED22, SMN2, IMP3, GPN3, PSMD2, EFTUD2, METTL1,
KRABD5, MYBBP1A, CACTIN, CCDC174, PSMB7, CDC73, HYPK, H3C13, IARS2, TERF1, SKIC8, NASP, MTPAP, SPDL1, POT1, AKIRIN2, HECTD1, LTV1, LSG1, DDX11, SNUPN, ATP6V1E1, ZNF574, SPCS3, COX7C,
RPS2, LIN54, NUP98, TTC1, BANF1, VMA22, SEPSECS, NOL8, YEATS2, SPDYE2, ZACN, USP17L5, MFN2, TLN1, COPZ1, ZNHIT3, NXF1, NR2C2AP, COG3, UFM1, TIPIN, TRIT1, TRA2B, SRCAP, PARS2,
NUP214, POP7, ALG1, ELAC2, CDC40, PSMD11, DOHH, GFER, MDM2, CIAPIN1, POP1, OSTC, RRP7A, ANKRD20A2P, KAT5, GET3, SLC35B1, SMNDC1, KAT8, EIF2B1, MED21, PHAX, RPS19BP1, CHMP3, ING3,
PPP2CA, UQCRH, GEMIN7, NHP2, RPP14, AGAP6, INS, RNF40, ZW10, NUP62, PSMB1, NRAS, RUMY2, VMP1, TSEN2, PHB1, CYCS, KDM2A, RBMXL1, NOP53, YJU2B, DR1, TRAPPC5, BRCA2, BUB1,
POLR3E, PSMG3, MEAF6, SMG5, IPO9, TGS1, UQCRC2, RNF168, MRPL4, INO80, MRPL14, TSPYL5, FAF2, IPO5, AQP7, DCTN2, NOP14, SFSWAP, RNASEH2C, RTEL1, YEATS4, SARNP, GOSR2, BDP1, DDX51,
ZNF559, SEC61G, XRCC3, SART3, NXT1, EEF1B2, RPRD1B, SNRPA, NRF1, COPS8, GTF2H1, RNASEH2A, LINC02875, NCAPH, DDX1, MAD2L1, IER3IP1, CHMP5, RPS27, HUS1, DHX16, RRP15, PPP1CB, ARFRP1, MRPL43,
SKA3, AHCTF1, USP10, REV3L, METAP2, ACTR10, CCT8, JAZF1, SGF29, TTF2, MLST8, MRPL39, PRPF40A, H2BC4, LARS1, DENR, UBA5, GPX4, RPL15, RRP1, TMED2, FBXO5, CCT6A, IFITM2, BRCA1,
UTP18, NUP35, POLR1H, RBM48, ZNHIT6, LSM10, UBAP1, RTF1, ADAT2, HMGCR, ZBTB17, TIMM44, NDUFA8, SIN3A, ZNG1B, CAP1, NCKAP1, NUBP2, DIS3, NUP155, COX17, EXOC3, NDUFB6, TOP1, COPE,
SNAPC4, PRKRIP1, RANGAP1, TACC3, GJA3, MRPL57, LINC03124, PTPA, ADRM1, EIF3F, NUP107, SKP1, PYROXD1, STX18, MRPL45, SON, MTRNR2L8, LAMTOR4, MAU2, ABCF1, KANSL2, NOP9, NUDT4, FXN, NUP160,
RPTOR, NMT1, ATP6V1D, NAA20, TBX2, ZWINT, ESS2, SRRM2, TEDC1, MRPS23, GTF2F2, PRRC2A, TRAIP, GSTT2B, DDX42, HNRNPU, ACTR2, PTPN23, KLHL11, UBE2J2, PHB2, VPS28, HLA-C, GET1, PNKP,
ISG20L2, AQR, EARS2, CNOT9, MED10, CWF19L2, CHTF8, PPIE, SRP19, DDX59, GTF3C6, METTL3, NOM1, HJURP, PES1, INTS8, ATF4, C17orf58, UTP23, 729574, SDAD1, COX15, ATRIP, PPP1R11, YPEL5,
TAF2, ELP4, ANAPC1, PNN, H2BC13, GTF2H3, CXXC1, DDX6, CNOT2, GPS1, STN1, TOMM20, PSMD12, TAF1B, LIN52, MRPL53, KATNB1, RCL1, RPLP1, CCDC86, RTRAF, CCNB1, EPOP, WDR46, NOL6,
CDK4, SEPHS2, SRFBP1, HARS2, ATP5MF, SOD2, NSMCE1, NPIPA1, SERBP1, ALG1L1P, CPSF6, VMA12, MRPL55, SRD5A3, CNIH4, H2AZ1, CENPC, NSMCE3, OTOP1, MRPS5, ATP5F1E, ERCC3, DPPA5, SREK1, UTP25,
ANKRD49, THG1L, ZRANB2, POLR3C, PALB2, PTCD1, SEM1, NUP153, C9orf78, DNAJC8, DNAJA3, WDR33, TIMM13, NOL12, CCP110, STRIP1, VPS33A, SRRT, TEN1, NKAPD1, GTF2E2, SPCS2, PPIL2, TRIP13, ARF4,
PTPMT1, URB2, APC, RFC4, RPSA, EEFSEC, BRK1, TXNRD1, NPM1, MRE11, TFAM, INTS14, NDUFAF8, ZNF676, RPS7, EIF4B, SF3B6, MVK, INTS15, WNK1, HSCB, PPIH, SUGP1, KDM8, CHMP7,
TUBGCP6, PNPT1, CCNK, PPIA, SEC16A, SNF8, E2F6, MRPS34, SRP68, MAX, TSEN34, PWP1, TBP, KNL1, PGAM1, TSLIG3B, ATP6V1C1, HNRNPL, SKP2, H2BC6, TXNL4B, AAAS, MRPS6, UQCRFS1, MRPL15,
NFYB, ZNF207, CEP131, FNBP4, CFAP20, RPL28, CSH2, RPL7L1, RPL41, PSME1, NAF1, SRSF10, DPM2, SRPRA, NAA35, WDR26, TSFM, RPL38, GNL3, MRPS16, PPIL1, ZCCHC9, TIMM9, ZNG1C, ZNHIT1,
ATP6V1H, ELOA3BP, BRIP1, SMARCE1, DDX21, RPL34, PPP6C, BCL2L1, GOLGA8K, SGO1, MED28, NUDCD3, SEC62, DROSHA, RBM4, LENG1, CENPT, MAGOH, MRPL38, PTCD3, PKM, PSMC4, MRPS7, SHOC2, DNAJC19,
RPAP3, NDE1, ISCA2, AP2M1, RAB6A, KNTC1, SINHCAF, E4F1, SEC23IP, CDK2, PPARGC1B, THOC5, ATP5F1C, VPS16, CRLS1, MRPL54, NDUFA6, FAM25G, FOXL2, GTF2A1, EIF4G1, STON1-GTF2A1L, INTS13, VARS2, TBC1D3B,
DPH6, MST1, KIF2C, MYCN, NUCLEOLIN, ORC4, POLR3D, MRPL20, TRMT5, SDHC, LENG8, MAT2A, ARL4D, EDC4, EXOSC9, KLC2, USP32, DIMT1, WDR4, CFDP1, SPRTN, SULT1E1, DIDO1, POP4, SNRNP48,
EXOC4, TAF12, XRCC2, TIMM23, MRPL49, DDX46, MYO1H, SUMO2, SLC25A10, PDCD6IP, THAP11, NDUFA11, PTBP1, XRN1, NBPF3, ZNF253, CSNK1A1, TADA2B, RBM42, NOL7, PPP4R2, MZT1, RPE, CEP85, ORC5,
CDCA3, TMEM167A, MARCHF5, UBE2O, CCDC59, PFDN1, TELO2, ADSL, HEMK2, ZNF468, RNF8, FARS2, TUBB8, OR11H1, HMGN2, TCOF1, ORC3, TRIM49C, OR4N2, UQCRQ, NOPCHAP1, SLC25A26, LCE1C, PSMD8, MAD2L1BP,
ATP5PB, CEP97, NPB, KCMF1, PFN1, PDCD7, INTS10, CNN2, THOC6, PPP1CA, PGD, USP37, NBAS, CIT, GMPPB, CENPE, COQ4, AARS2, MVD, DOLK, SPTLC1, DHX36, MRPL35, GTF3C1, TIMCC,
MED20, HMGA1, SARS2, GTF3C5, PPRC1, MRPL28, RINT1, ATP5F1D, GLE1, HNRNPR, RAC3, DCTN4, PDPK1, EP300, RPL36AL, BCAS2, VPS72, TADA3, RARS1, EMC3, HGS, H2BC14, SEC61B, RSRC2, CENPP,
TOX4, EXOC2, ANLN, SAP130, PDCL, DHX9, LRRC37A3, TAF13, ICE2, RBM33, H2AX, TWNK, RMI1, DAXX, WDR70, XRCC1, OR1E2, BUD13, WDR25, BRPF1, TIMM29, TSEN54, UFL1, MRPS22, NOC2L,
NELFE, BCS1L, HAPSTR1, MRPS14, MRPS27, MRPL13, DNTTIP2, HAMP, OR4F21, EED, WDR73, ARPC4, MTG2, ZNF687, TRAPPC2L, OPA1, ACTB, CCNC, ZNF816-ZNF321P, WDR24, C3orf38, SLC4A5, COA7, TMSB10, FOXD4L6,
NUP37, TFB2M, MRPS12, OR1D2, DAP3, ATP5ME, MCM3, CHD1, TUBD1, SDHD, NPEPPS, ERVW-1, GNAQ, COX5A, METTL23, RHOA, ATP5MG, TRMT6, DNM2, ICE1, TUBA1B, SUGT1, BTAF1, MANF, KRTAP5-7,
DHODH, NDUFB10, ZNG1E, NUP54, GTF2H2C, TADA2A, SLC25A3, PPM1D, SDC1, MRPL16, USE1, UBC, OR7A10, FAM32A, GOLGA6L1, GABPB1, WDR83, ANKRD11, CEP55, SIVA1, CLPS, MRPL34, KIF20A, GTSE1, SRP9,
GMPS, CBLN1, HOXC10, SSBP3, RCE1, RNF4, UBE2C, MRPL50, PALM2AKAP2, NMNAT1, UQCRC1, SURF4, CD2BP2, ARGLU1, CFD, ZNF335, BCCIP, USF2, MRPL51, PDE4DIP, NAPG, HMGB1, WDR48, EXOC5, MRPS9,
FRG2, PDCD6, CNOT1, KRTAP4-7, ACD, PYM1, CAMLG, STRAP, COX5B, ANKRD40, HSP90B1, UBE2H, CDC26, EEF2KMT, TRIB2, NDUFAB1, GLRX5, DDX19A, MED25, C1D, NDUFB7, ERCC4, CLASRP, MRPS11, MXRA7,
TPRKB, PCM1, VPS29, COPS2, CEP135, RANBP1, RAD1, AATF, KCNJ4, ZNF217, ZNF442, GRSF1, PPA2, PSMF1, TBCE, DDX52, XYLT2, ANKRD36, ZNF317, SETD2, PSME3, PFDN5, LSM12, SETDB1, MRPS18B,
SMC5, CSDE1, TULP1, AASDHPPT, TAF6L, TAF1D, LRRC37B, HS6ST1, SLC16A5, PNISR, SOX10, RRP9, LST1, ARPC3, CTDNEP1, TP53RK, UBQLN4, SEC63, MRPS35, COX6C, CHMP1A, MBTPS1, NPIPB5, NDUFB8, NDUFC2,
RAF1, USP8, RIC1, CEP152, KPNA2, BRAT1, PMM2, SRSF6, TVP23C, FNTA, RPP38, ILK, TBX3, PRAMEF6, DYRK1A, MED7, TAF5L, ATP5PF, CPAP, FDPS, HSPA14, VPS54, CDIN1, RCC1L, POTEG,
SUDS3, MIS12, KIF14, DNAJB1, GLRX3, PALM, RABIF, ZNF407, KRTAP10-9, MRPL32, GOLGA6A, MAFG, NFRKB, CPNE7, JMJD6, SSB, RNF20, SDHAF2, INTS2, OR7A17, PRDM10, ZFR, LGALS3BP, SHLD1, ELOC,
SCNM1, SGCE, HSPE1-MOB4, RGP1, WDR7, KLHDC8A, TPI1, ACO2, SPATA31A6, TDP2, CYBC1, HEATR3, PCED1B, PRCC, ARHGAP11B, KRTAP9-4, DYNLL1, POLG2, ZNF692, NDUFS1, CYP2A13, LARS2, OR4A47, NELFCD, CRIPTO,
MRPL37, AP2S1, PEF1, ABHD11, REXO2, WAC, RPUSD4, ALG12, PPY, MRPS28, RAB18, CPAMD8, ALG9, UCHL5, VEZT, H2AC20, MRPL18, ARGFX, SCPEP1, PEDS1-UBE2V1, DPY19L2, HOXD11, ZNF284, ANKRD52, DHFR,
PPME1, ITGB5, MRPL9, OR3A3, NSUN4, MRPS10, ALG8, LSM11, ANAPC15, EPN3, COG2, MRPS24, TBL1XR1, C1QTNF4, NFKBIE, SMARCA4, CCDC137, ATP5F1A, KRT6A, COX10, DRG1, PRAMEF5, COG1, EAF1, COX4I1,
TRAF2, TMX2, DHX38, ZC3HC1, MZT2A, TFRC, FUBP1, NDUFB3, DBF4, ALG6, DDN, C19orf67, C19orf25, PNO1, XRCC4, MRM2, SPATA31A5, FAM133B, RPP25L, STAT5A, CDC42SE1, RBFOX3, TUBA1C, LRRC15, GTF3C2,
ADAM11, SMARCA5, CREBBP, POLRMT, EIF3J, PRAMEF17, UBA52, FSAF1, NIPBL, NUCB1, PYCR1, CENPX, WDR54, UQCRB, PCNX3, KLF16, MED19, ZDHHC22, ZNF622, VEZF1, MIDN, YAE1, YY1, OGFOD1, ATP5F1B,
DGCR8, SAMM50, RBM23, MKRN1, LAMTOR2, DPH2, PRP4K, PIK3R4, CNPY2, CUL7, ZNF705A, PPM1E, CYB561, KRT28, MRPL19, ZNF593, CTDSP2, MRPS25, FANCF, TAF4, SUZ12, KRTAP19-3, PPIAL4D, TEPSIN, NFATC2IP,
UBE3D, FAAP100, RBM12, TBC1D16, KRT17, ASNSD1, QRSL1, PRORP, EIF4EBP1, CBLL1, NSL1, TBKBP1, CEACAM6, TSLIG1, METTL17, VPS35, GFM1, TREML2, RHOQ, NDUFS8, H2AC4, PAGR1, TIMM22, NSMCE2, AFMID,
NDUFS2, TRPM7, GALP, SLC35G6, TRMT61A, POLR1G, NDUFA2, RHBDF2, MRPL41, MRPL2, RSAD1, SLC16A3, COG8, DDX5, NDUFA5, ALYREF, CCDC144NL, ZZZ3, KRT10, CFLAR, TCERG1, HAPLN2, STIMATE-MUSTN1, ACTG1, TIPRL,
TSC22D2, PRKCE, EPC2, KLF7, GAR1, COX19, SMUG1, NRBF2, HAUS8, DDRGK1, QRICH1, H2BC3, LTBP3, MRPL36, SRPRB, MED29, ZFP69B, DDX39B, INO80B, FBLIM1, AHCY, OST4, CENPO, HAX1, ANAPC10,
UBE2Q1, TM2D1, RANBP2, MAPRE1, DPH5, RCOR1, MRPL44, BTF3, MYCBPAP, TMEM235, CHD8, RPS21, GOLGA8M, SIGLEC14, ATP5MC1, TRIM28, EPC1, NUP50, FSCN2, MED27, NDUFAF3, PCNT, LAMTOR3, IPO4, GOLGA8N,
H2AC12, PCDHA4, LIMS1, LIPT1, SDF2L1, FTSJ3, AURKAIP1, GOLGA6D, OSBP, HSD17B12, SCAND1, KIAA1143, ASB16, DDI2, NOLC1, ERCC1, SPDYE1, PSMC3IP, TFDP1, CENPF, BRD7, RNF14, CAND1, CRACD, ZPBP2,
INTS12, PTMA, BHLHA15, TTF1, MAPKAP1, RPL30, LIMD2, TLK2

Screen: Cell-essential genes in CHP-212
To identify gene hits at an FDR < 0.05, ORCS estimated FDRs for the CERES Avana dataset using customized gold-standard positive and negative sets of genes. The custom positive set included genes essential in at least 90% of cell lines in both the CERES Avana dataset (PMID:29083409) and the 10 lines included in Bertomeu et al. (PMID:29038160). The custom negative set included genes essential in zero cell lines from one of the two datasets and in <=10% of the other dataset.
Cells: CHP-212 (Neuroblastoma Cell Line)
Setup: Timecourse, 21 Days
Phenotype: cell proliferation
